LJP006 MCF10A 3H-CGP-60474-0.37
Homo sapiens, Enrichr library LINCS L1000 Chem Pert

Set type: genes differentially expressed after treatment with a drug or compound
Resource: https://clue.io/

Up-regulated or higher (51):
- HOXC6 (homeobox C6)
- NPR3 (natriuretic peptide receptor 3)
- TSPAN13 (tetraspanin 13)
- ASPN (asporin)
- VAT1 (vesicle amine transport 1)
- PSMB9 (proteasome 20S subunit beta 9)
- LRRC15 (leucine rich repeat containing 15)
- GPX3 (glutathione peroxidase 3)
- LIMS1 (LIM zinc finger domain containing 1)
- IFI6 (interferon alpha inducible protein 6)
- COL10A1 (collagen type X alpha 1 chain)
- NREP (neuronal regeneration related protein)
- FABP4 (fatty acid binding protein 4)
- ZNF589 (zinc finger protein 589)
- SORD (sorbitol dehydrogenase)
- CHEK2 (checkpoint kinase 2)
- P4HA1 (prolyl 4-hydroxylase subunit alpha 1)
- ACAP1 (ArfGAP with coiled-coil, ankyrin repeat and PH domains 1)
- TSPAN7 (tetraspanin 7)
- RAB31 (RAB31, member RAS oncogene family)
- NMU (neuromedin U)
- CARMIL1 (capping protein regulator and myosin 1 linker 1)
- UCHL1 (ubiquitin C-terminal hydrolase L1)
- IFT57 (intraflagellar transport 57)
- COL3A1 (collagen type III alpha 1 chain)
- SERPINE2 (serpin family E member 2)
- CTTN (cortactin)
- GPM6A (glycoprotein M6A)
- GAL (galanin and GMAP prepropeptide)
- ARPC1B (actin related protein 2/3 complex subunit 1B)
- TPGS2 (tubulin polyglutamylase complex subunit 2)
- COL11A1 (collagen type XI alpha 1 chain)
- HOXC10 (homeobox C10)
- LAMC1 (laminin subunit gamma 1)
- VWA5A (von Willebrand factor A domain containing 5A)
- SYNE2 (spectrin repeat containing nuclear envelope protein 2)
- NPDC1 (neural proliferation, differentiation and control 1)
- ME1 (malic enzyme 1)
- CFB (complement factor B)
- MFAP5 (microfibril associated protein 5)
- NHERF1 (NHERF family PDZ scaffold protein 1)
- TIMP3 (TIMP metallopeptidase inhibitor 3)
- BEX1 (brain expressed X-linked 1)
- SELENOW (selenoprotein W)
- CDK6 (cyclin dependent kinase 6)
- COMP (cartilage oligomeric matrix protein)
- G0S2 (G0/G1 switch 2)
- AEBP1 (AE binding protein 1)
- FKBP1B (FKBP prolyl isomerase 1B)
- TBC1D16 (TBC1 domain family member 16)
- GJA1 (gap junction protein alpha 1)

Down-regulated or lower (127):
CEBPB ZFAND5 EIF5 SYNJ2 EREG TP53BP2 ETS2 CXCL13 USP1 SPRY2 CCN1 NRIP1 HNRNPDL GEMIN4 EXT1 ETV5 SESN1 PDLIM1 GEM IMP3 FOSL1 KRT14 TBP NFIL3 ABL1
ZFP36L2 CAMK2N1 IER5 SMAD7 BTG1 TNFAIP3 FZD7 GDF15 PTN ZFP36 GPR37 MCL1 SDC4 IGFBP6 VEGFA PTGER4 AREG ADRB2 CDKN2AIP MAFF CD24 WEE1 SPRED2 NR4A2 ARID4B
NFKBIA IER2 RPL37A SERPINE1 PHLDA1 TENT5A AURKA KRT15 HES1 POLR1C DUSP6 HOXA10 DUSP4 RHOB SERTAD2 ZC3H12A KRT23 TIPARP RPP38 SNAI2 EGFR CCNF TSC22D2 UTP25 DKK1
CDCA4 RRS1 EPHA2 SIK1 NXT1 PRNP PTX3 AMIGO2 BAG5 KRT81 TBX3 SLC31A2 CDC25B PLK2 RGS2 CDK5R1 SCAF8 FASTKD5 RND3 RARRES1 TFAP2C JUND ENPP2 TGIF1 SUV39H1
DUSP5 CHERP HOXA5 NR3C1 JADE2 HHEX GADD45A CALML5 SOX9 JUN CHST2 RIN2 MYC DDIT4 NET1 HOPX SGK1 SLC5A3 CITED2 NOP56 PLPP3 SLC38A2 DUSP1 MED17 IER3
SRGN XIST
